CRCGN008_HEPG2_24H:L12
Homo sapiens, Harmonizome dataset Carcinogenome Chemical Perturbation Carcinogenicity Signatures

acetamide 1.3 um perturbation at 24 h in HEPG2 (Carcinogenome)

Set type: small molecule perturbation
Association: gene-small molecule perturbation associations by differential expression of gene following small molecule perturbation
Measurement: gene expression by L1000 assay

Increased expression (224):
PTGS2, CBR3, PPARG, GATA3, CHN1, EGF, SSBP2, PRKCH, IKBKE, MLLT11, CASP10, CHMP6, TRIM13, TXNL4B, WDTC1, ZNF589, USP6NL, IKZF1, SNX7, GIMAP4, TNFSF8, TGFBR2, BPHL, PBK, PLSCR3,
CPED1, MMAB, MCCC2, BCL2L14, SYNC, GIMAP6, LEP, MBOAT7, GPN2, DCN, RPL39L, CD5, EDAR, GCLM, CLIC2, PRR5L, COL1A2, TCIM, S1PR1, GPA33, CLEC1A, DNTTIP2, EGR3, SPTSSA, LUM,
DNAH2, AKR1C3, GJD2, TFAP2B, IRS1, LAMA4, GALR3, ANPEP, PLA2G4C, FGF1, GABRR1, ALG11, CCL2, FCHO1, CEP57, PON3, RPIA, CARTPT, CISH, HBB, ABHD3, ACR, SSUH2, GRAP2, CHODL,
AKR1C1, GPC5, MAB21L1, NDUFB3, TK1, RASGRP1, PPP1R8, GNGT2, SIRT6, CD3E, LAIR2, MLH3, RPH3A, PLEKHG5, CRIM1, CSTPP1, GASK1B, SELENBP1, MMP27, KLRG1, ATP5MC3, ITGA6, DKK2, HTR1F, IL22,
KRT85, SYNGAP1, MMP2, IL16, FMO5, BTG2, LYRM1, RAB4A, NSDHL, OAS2, NPY1R, OMD, COL6A3, CRYGD, SIRPG, CCNA1, TGFBI, HOXD1, COL3A1, NHEJ1, CXCL14, ABCD4, ECE1, FST, CUBN,
IL2RB, ITGB6, GPR21, POLE2, DUSP9, SEMA3C, CLEC7A, HBA1, PCSK7, GRPR, ALK, ALLC, CYBC1, INF2, CXCR1, ALCAM, HOXB9, GLRA2, SGCG, LOC107987462, APOL3, LPAR1, LGR5, UBOX5, OR51E2,
CLDN16, PAPPA, UBASH3A, RAB3D, SLC12A3, SARS2, CLCC1, SPINT4, APOBR, RAB31, KLF15, MIMS2, ACSM1, UNC5C, KCNA3, FMNL1, TMEM53, AQP8, PTGDR, VDR, TAPBPL, MAN1A1, GPRC5D, RELN, SETMAR,
ADH5, ALKBH1, GBE1, PRRG3, MYOG, HSD3B1, GFRA3, FBN1, CLIC5, MEOX1, DIO2, DENND1C, TMEM140, TNFSF11, HSPA1A, CTSW, TGFBR3, MAIP1, RET, MEGF9, SLC44A4, MSH2, KIR2DL5A, CHRM5, AVPR1B,
HLF, IL15, ANKH, PTPRN2, KCNJ2, NDNF, LRRN3, VGLL3, PLEKHA4, SOCS5, IRF2, GPATCH2, LTF, ATF7, BEST2, OR1G1, LPAR6, NQO1, HEPH, AGTR1, FASLG, HSD3B2, BTNL3, KIF16B

Decreased expression (167):
NT5DC2, NGRN, SLC7A5, VAT1, SLC35F2, SPAG4, ZNF586, CHIC2, WASHC4, TBX2, DNAJB1, RBM34, NISCH, CASP3, TM9SF2, NSD1, ZNF331, BACE2, ABCA7, NELFE, AARSD1, MSH5, BOP1, MFSD1, C1QL1,
ZNF318, BUB1B, FGD1, ZNF668, TNFSF9, WDR46, WASF1, ZCCHC8, JRK, RPS26, ADA, TUBGCP5, GABRB3, PEX6, ALOX12, GNAS, TAF15, MOGS, MS4A3, GFPT2, AHNAK2, SYNGR3, AZIN1, TAOK3, HYOU1,
SERPINB8, WDR91, SLC16A5, PPM1G, GPR17, KBTBD11, SLC35A3, TXNDC5, PLTP, PRKCZ, PHF2, VLDLR, DHX16, HEATR6, MICAL1, OSTF1, SERPINB10, GAL3ST1, TXLNA, NPPB, NANOS3, PPP2R5E, LRFN4, ZNF587B, LOC128966586,
PHKA2, PCID2, SAP30BP, RPS5, XYLT2, INTS3, CLTB, BCL7B, ANKS1A, ATAD2B, ANO10, LIPF, ABHD17B, NLGN1, SLC36A1, DIAPH2, PKN1, VEGFB, CEP131, RIPK4, MSTO1, LINC02762, CCHCR1, STX4, RBM10,
AGBL5, CD81, RPL3, NFKBIL1, CYP2C18, JADE3, MMP24-AS1-EDEM2, MNX1, UPF3A, TNNT1, GPR143, UBE3C, SEZ6L2, ZNF672, SHISAL1, SMYD5, FUS, H1-4, LEFTY2, TRIP10, RUSC2, SAC3D1, COXFA4L2, FAM174B, CDK5,
DCUN1D2, VANGL1, NPIPB4, EPHX1, RAB33A, PPP2R3B, TOR1AIP1, SMC6, TRPM2, FAN1, DHX29, ARGLU1, MITF, COL9A3, CIB1, RETREG3, CHRNA9, DCPS, CHMP2A, SPDL1, HDAC5, AMOTL2, MAD1L1, OFD1, LMO4,
RANBP9, ENDOU, DYNLRB1, GFPT1, MRS2, SDC4, H2BC6, ZNF165, HERC6, ODF2, HAL, KCTD15, NHP2, RUSF1, ING1, NR1H2, CD2BP2
